# CRCGN017_MCF10A.WT.HP_24H:D11

Organism: Homo sapiens
Source: Harmonizome dataset Carcinogenome Chemical Perturbation Carcinogenicity Signatures
Set type: small molecule perturbation
Association: gene-small molecule perturbation associations by differential expression of gene following small molecule perturbation
Measurement: gene expression by L1000 assay

lg100754 0.33 um perturbation at 24 h in MCF10A.WT.HP (Carcinogenome)

Increased expression (9):
- NANOS3 (nanos C2HC-type zinc finger 3)
- PTGS2 (prostaglandin-endoperoxide synthase 2)
- ABCC5 (ATP binding cassette subfamily C member 5)
- HOXA5 (homeobox A5)
- ACAA1 (acetyl-CoA acyltransferase 1)
- IGHMBP2 (immunoglobulin mu DNA binding protein 2)
- ADRB2 (adrenoceptor beta 2)
- SLC27A3 (solute carrier family 27 member 3)
- UBP1 (upstream binding protein 1)

Decreased expression (14):
- SLC7A5 (solute carrier family 7 member 5)
- DERA (deoxyribose-phosphate aldolase)
- TSPAN4 (tetraspanin 4)
- YME1L1 (YME1 like 1 ATPase)
- PPP2R5E (protein phosphatase 2 regulatory subunit B'epsilon)
- KRT14 (keratin 14)
- HS2ST1 (heparan sulfate 2-O-sulfotransferase 1)
- SHC1 (SHC adaptor protein 1)
- FPGS (folylpolyglutamate synthase)
- WASHC4 (WASH complex subunit 4)
- XPO7 (exportin 7)
- AMOTL2 (angiomotin like 2)
- WAC (WW domain containing adaptor with coiled-coil)
- ABI1 (abl interactor 1)
